Gene set: VX-222
Species: Homo sapiens
Database: Enrichr library LINCS L1000 Chem Pert Consensus Sigs
Set type: genes differentially expressed after treatment with a drug or compound
Resource: https://maayanlab.cloud/sigcom-lincs/#/Download

Up-regulated or higher (245):
VRK1, ARMCX2, IGLL1, ANP32E, HES1, ACTN1, COG5, FN1, RBP4, LCN2, ID4, SVIL, RAB2A, SLC5A6, GPM6B, PLBD1, PPP1R3C, KDELR3, S100A14, S100A8, HSPA2, PGAM1, DCN, LYST, CAPN3,
PEG3, MSRB2, TPD52L1, HMMR, DNTT, FRMD4B, GRK5, KLF10, UCHL1, NPR3, MEIS2, CEP55, GEM, EREG, EIF5, SEMA4D, METRN, RCAN1, ANXA3, HAS2, MMP9, NEBL, CRIP1, AKAP12, WWTR1,
PITX1, YME1L1, SCG2, CTSB, ITK, FLNB, CD8A, RNF144A, DLGAP5, RGS4, GSTA4, CDKN3, CXCL5, S100A9, PEG10, PCP4, KYNU, TMPRSS11E, CXCL1, S100A12, HCLS1, CHD7, MMP7, RPL10, HLA-DQA1,
RNF167, ACTR2, TMEM45A, ZSCAN18, NUSAP1, TYR, CXCL11, CDC20, TFPI2, ELP5, GNAI1, G3BP1, LTF, ZEB2, GZMB, ID3, COX7A2L, ACP1, ALOX5AP, SRSF1, DLST, GALNT3, SOX10, PRRX1, MAL,
PILRB, PFKP, GSTP1, COG7, TCF7L2, ESRP1, PON3, SCN3A, HLA-DPB1, INPP5F, NPY, PRKCB, ZC3H15, PGGHG, ZNF22, IL2RG, AHNAK2, EIF5A, DCT, SLC6A14, GALNT14, DNM1L, FXYD6, MCUB, CPD,
LPAR6, CEACAM6, HLA-DRA, BEX4, MMP8, LILRA2, STEAP1, PJA2, YWHAH, NDN, QPCT, CAMK2N1, CYFIP1, IDI1, CD84, CD247, RAB38, SERPINA3, ALDH1A1, PLAC8, GABRP, F12, PFN2, CXCL10, HBD,
PARD3, SERPINB9, ORC4, PTX3, IL13RA2, SRC, ADAM10, SULF1, CALR, PLOD2, SYT11, GAS1, TXNDC9, FABP7, SNX7, RPL39L, SCEL, MAGI2, MCOLN1, PROM1, SERPINB2, CXCL13, CD48, COMMD8, RSL1D1,
BCL2A1, PTBP3, TM4SF1, GNA13, CCDC88A, TPM4, CCNA2, KRT5, CSTA, RHOB, COPS7A, PMEL, TMEM158, FAM3C, MTA1, SOSTDC1, LUM, PKM, LRRC15, MYB, CTSK, SH3TC1, RIPOR2, PDZK1IP1, IKZF1,
MPP1, SOCS6, NR3C1, NOX4, ADGRL2, GUCY1B1, MMP12, THBS2, CD177, MDFIC, ZNF586, HACD3, TCTA, IFT20, BMI1, PNMA2, RND3, FCN1, GALNT1, MS4A3, LYZ, DEFB1, VCAN, BCL11B, MAGED1,
KRT19, ATP8B1, RAD23B, CSTB, ALDH2, HSPA14, ELANE, FGFBP1, CAPRIN1, NME4, TOP2B, ACTR3, SELL, KRCC1, SNCA, ARMCX1, HLA-DRB1, CKS2, TSPOAP1, NPIPB3

Down-regulated or lower (247):
ABCC3, ABCC4, ABCC5, ABLIM1, ACAT2, ACKR1, ACSL5, ADAMTS5, ADCY9, ADGRF5, ADGRG2, ADIRF, ADO, AHNAK, AKR1C3, AMDHD2, ANPEP, APOLD1, AQP3, ARHGAP29, ARL4A, ARNT2, ASS1, ATF3, ATP1A2,
ATP2B1, ATP5IF1, BRD2, C3, CA2, CAMK2G, CAMSAP2, CAP2, CBFA2T3, CCL17, CD320, CD44, CD55, CDIPT, CDKN1A, CEBPA, CES2, CES3, CFH, CHN1, CHN2, CLCA1, CNIH4, COL15A1, COQ8A,
CUTA, CXADR, CXCL14, CYP4B1, DAXX, DCLK1, DDB2, DDX3Y, DEFA5, DEGS1, DIRAS2, DOCK9, E2F8, ECI2, EEF1A2, EIF1AY, EIF3G, EPS8, ESYT1, EXO1, FABP1, FABP4, FADS3, FBXO21, FCGBP,
FGFR2, FGFR3, FILIP1L, FKBP4, FOXN3, FZD2, GADD45A, GBP2, GDE1, GDF15, GOLGA8A, GPC3, GPRC5C, GPX4, GRAMD2B, GSTA1, GSTM3, GTF3A, GUSB, HMG20B, HOMER2, HOPX, HSD17B2, HSPA4, HSPA8,
HSPB8, IARS2, IER5, IFI27, IFI6, IFIT1, IGF1, IGF1R, IL1R1, IPO13, IRF7, IRS1, ISCU, ISG15, ITGB1BP1, ITIH5, KDM5D, KIF14, KLF4, KRT20, LEPROT, LGALS4, LIMCH1, LMO3, LPIN2,
LPL, LRP8, LY6E, LYN, MAF, MAOA, MATN2, MECOM, MED1, MGLL, MKNK2, MT1F, MT1G, MT1M, MT1X, MTCL1, MTF2, MUC2, MX1, MYH11, MYLIP, NELL2, NEU1, NINJ1, NPTX2,
NT5E, NUAK1, NUDT9, NUP85, NVL, OAS3, OLFM1, ORC1, OSBPL3, PBLD, PCCA, PCSK5, PELI1, PINK1, PIP4K2C, PIPOX, PLAAT3, PLEKHA5, PLPP1, PLSCR3, PMAIP1, PPOX, PPP1R16B, PPP1R1A, PPP3CA,
PQBP1, PRDX2, PSMD11, PTCH1, PUF60, PUM1, PXN, RAB29, RAB40B, RAMP1, RASA4, RBFOX1, RBPJ, REEP1, RELB, RELN, REPS2, RGCC, RGS5, RPS4Y1, RPS6KA5, RRAD, RTN2, RYR1, SCGB1D2,
SCGB2A1, SCGB2A2, SCRIB, SDC2, SEC14L1, SEC62, SEMA6A, SERINC5, SLC12A2, SLC17A7, SLC20A1, SLC26A2, SLC30A1, SLC35F2, SLC38A1, SLC38A2, SLC7A8, SLCO3A1, SMPX, SNAP25, SNTB2, SP110, SPINK1, SPINK2, SRSF4,
STK10, SYBU, SYNGR2, SYT1, TENT5A, TESK1, TFF3, TFRC, TMSB15A, TMT1A, TP53BP2, TRIM8, UCP2, UGT2B17, UGT2B4, USP13, VNN1, WDR26, WDR45, XPO7, ZBTB18, ZFP36L1
